Gene list: NF2
Species: Homo sapiens
Database: Harmonizome dataset CM4AI KOLF21J CRISPRi Gene Perturbation Atlas
Description: neurofibromin 2 (merlin). This gene encodes a protein that is similar to some members of the ERM (ezrin, radixin, moesin) family of proteins that are thought to link cytoskeletal components with proteins in the cell membrane. This gene product has been shown to interact with cell-surface proteins, proteins involved in cytoskeletal dynamics and proteins involved in regulating ion transport. This gene is expressed at high levels during embryonic development; in adults, significant expression is found in Schwann cells, meningeal cells, lens and nerve. Mutations in this gene are associated with neurofibromatosis type II which is characterized by nervous system and skin tumors and ocular abnormalities. Two predominant isoforms and a number of minor isoforms are produced by alternatively spliced transcripts. [provided by RefSeq, Jul 2008] (NCBI Entrez Gene Database, 4771)
Set type: gene perturbation
Association: gene-gene perturbation associations by differential expression of gene A following perturbation of gene B
Measurement: gene expression by RNA-seq

Increased expression (290):
TDRD9, JPH1, CFAP53, GAD2, VTCN1, CCR9, EMILIN1, TRPM2, APELA, LY86, CDKL4, GABRR1, EDN1, TPM1, TSPAN8, LCN2, VIM, TSHZ1, RFLNB, FGF18, CXorf65, LRP2, GPR149, SLA, HSPA1L,
RGS5, DRC1, IRX2, DNAH8, CPNE8-AS1, SOSTDC1, IFITM2, SPMIP2, GARIN1A, GCNT4, STAC, SPOCK1, SCARA5, ADAM20, B3GNT6, WNT8B, C6, SETSIP, SHH, TGM6, TFEC, KIF2B, AWAT1, PRSS36, F2,
PARP10, GMNC, BHMT2, PPME1, CD22, GPT, AREG, MRC1, RP1, SLC22A7, PRDM1, OIT3, CDSN, CDCP2, HRG, MAP2K1, OR5AN1, PRRT4, BARX2, ERAS, SLC6A4, OR2A25, IGFL3, NXPH4, DTHD1,
PON1, TUBA3D, DGAT2L6, NXPE1, MIER2, CD5, RAET1E, PVRIG, TAS2R5, RS1, HLF, FAM187B, SLFN11, UPK3A, ELF5, PGBDF, MDH1, LIX1, CA6, SLC39A4, NT5C2, LRIT3, GCKR, RAPSN, BSX,
TEK, LIPF, TNFSF18, TNFSF15, OR10A2, WT1, CDKN2B, HBA1, RHOBTB2, PAX6, LYVE1, TUBB8, TMEM71, GBP6, KAZALD1, GLT1D1, RIPOR2, CPA2, TMEM271, ARMH4, GABRR2, POU2AF1, H2BC1, PTH1R, MAMDC2,
CT55, GRIN1, OR56A1, CERS3, CMC4, POF1B, GRB10, HCRT, BNIP5, WDR97, P2RY13, MINDY4B, SPHKAP, LHX2, MDFIC2, GPC3, ZPBP, LY6G6C, MZB1, UTS2R, KLK4, COPS3, DUSP29, RRH, SEC14L1,
TEX19, HELT, SLC22A24, CFAP97D1, SST, ART1, CD320, FUT3, ACTR3C, KIF18B, NR2E1, GPR85, AMER2, MS4A5, ABCA13, PATE1, GALNT15, SLC51B, FCAR, TNNT2, CIB3, IL10RA, KCNH3, FGFBP3, C21orf91,
SNTN, WDFY4, NPIPB15, KRT3, CEACAM8, TMPRSS3, TAF9B, KRT80, MYL10, VN1R2, CAPN9, LY6H, TOPAZ1, NTSR2, HEMGN, HTR3E, OR7D2, PRPS2, TAP1, SORBS2, NEBL, CELF2, HS3ST3A1, GHITM, PDE4B,
IFIT3, OXCT2, IGFBP5, EIF3D, MAP4K3, EFNA5, UQCC5, PDYN, KRTAP13-4, SEMA6A, SORCS2, PTPN14, STXBP6, BCO1, KLHL35, GOLGA8K, CCDC102A, PAQR7, SSX2IP, FIMP1, VSTM1, ZNF99, RORC, FZD5, FER,
SHISA9, ENTREP1, IER3IP1, PRPF8, FBXW7, SEC24D, PALM2AKAP2, ANXA2, TNFRSF8, CCDC136, HNF4G, PTPRG, SULF2, KCNH1, PDZRN3, ENTREP2, LTAP1, ABTB2, SMIM20, EID2B, MARCHF5, CDH13, ZMYND8, RAD50, NDUFA7,
SLC29A2, AP2A2, TATDN1, FAM117B, ATG9A, GNPTG, ART3, MKLN1, LHFPL6, NXPH2, UBR1, GRM5, FSD1, CDH2, SMIM47, ZNF740, NAV3, TTC39C, NEDD9, ANKLE1, PCTP, ZNF136, RNF44, SMOC2, MEGF10-DT,
ENTPD7, TWF2, RGMA, UGDH, TNNI3, CITED2, CDKAL1, PIEZO2, ZNF493, CFAP91, TSBP1, SLC7A5, EPOP, PALD1, AMOTL2

Decreased expression (161):
ABCG8, OAS3, HOGA1, KCNJ10, CD247, RORA, NPTXR, MROH6, PMAIP1, P2RY6, CYP3A43, TCP11L1, SYTL4, PKP1, TMEM132B, SEMA3G, PCDHB13, RECQL5, L1TD1, POU3F4, ACKR5, NTRK1, GALNT5, TDRD1, NF2,
MCU, GNRHR, IL2RB, CORO6, TERF1, TMTC1, ATP1A4, RNF39, SLC22A6, TRIM17, CHADL, NFE2, LURAP1L, TMPRSS11E, GDF6, MMD2, CXorf58, BORCS7, HSD17B4, ATP5PD, MAD2L2, COL17A1, ZFP92, KLK5, EOLA1,
GRIA4, TARS1, FAT3, SKIL, RAB27B, JHY, OTOF, MLANA, LMNTD2, PRG4, AQP4, ARHGAP20, ATP6V1G1, KRT86, NUP62CL, ZNF770, UBR5, PAK1, HYAL3, EPHA10, OAF, CCDC71, PPM1H, AKIRIN1, LEFTY1,
PPP3CA, EFNB1, LDAF1, C3, RBP1, TESK1, PKLR, LDB2, NAA50, DTX3, HAGHL, KIAA2013, ASXL2, BOLA1, ZNF512, SAC3D1, RGPD2, RGMB, MFGE8, VCAN, SLC30A9, ADAMTS10, TTYH1, CCSAP, MTRR,
GAB3, OR3A2, DCLK1, SHROOM1, SLC9A8, DRAXIN, SEPTIN9, SULF1, VWA5B1, ETFB, CCDC32, RNF122, ADA2, PLEKHF2, TVP23A, ARFGEF1, DPP10, TACC1, SLC7A11, DBNDD2, PKM, PIN4, MROH7, FTH1, KCTD15,
SLC35G1, ZNF608, TRAPPC10, RTN4IP1, GNG7, UTP18, CSMD1, PEX7, RIMS2, TFB2M, KCNH5, AHCYL1, MYO3A, EIF2AK3, NEK6, THEM4, SLC8A2, GRIK2, SMIM26, DNAJC17, POLM, NPTX1, SOX2, FAR2, UGT8,
FTL, SINHCAF, ZNF610, PPCS, EMC3, SLC7A10, ETNK1, VPS26B, NREP, RPS6KB1, KRT18
